Organism: Homo sapiens
Source: Enrichr library LINCS L1000 Chem Pert
Set type: genes differentially expressed after treatment with a drug or compound
Resource: https://clue.io/

Up-regulated or higher (58):
- COPS8 (COP9 signalosome subunit 8)
- DECR2 (2,4-dienoyl-CoA reductase 2)
- HRC (histidine rich calcium binding protein)
- MYO1F (myosin IF)
- CUL4B (cullin 4B)
- PPP1R14B (protein phosphatase 1 regulatory inhibitor subunit 14B)
- NQO2 (N-ribosyldihydronicotinamide:quinone dehydrogenase 2)
- FOXM1 (forkhead box M1)
- BRD3OS (BRD3 opposite strand)
- SLC3A2 (solute carrier family 3 member 2)
- RGS5 (regulator of G protein signaling 5)
- WSB2 (WD repeat and SOCS box containing 2)
- CD63 (CD63 molecule)
- IGHM (immunoglobulin heavy constant mu)
- GAPDH (glyceraldehyde-3-phosphate dehydrogenase)
- PLXNA1 (plexin A1)
- COL4A3 (collagen type IV alpha 3 chain)
- ZNHIT1 (zinc finger HIT-type containing 1)
- AASS (aminoadipate-semialdehyde synthase)
- INF2 (inverted formin 2)
- COPS7B (COP9 signalosome subunit 7B)
- CD163 (CD163 molecule)
- POLR1HASP (POLR1H antisense, pseudogene)
- SOX11 (SRY-box transcription factor 11)
- DHRS9 (dehydrogenase/reductase 9)
- EDA2R (ectodysplasin A2 receptor)
- RREB1 (ras responsive element binding protein 1)
- NPEPL1 (aminopeptidase like 1)
- DNMT1 (DNA methyltransferase 1)
- GMFB (glia maturation factor beta)
- CYP2W1 (cytochrome P450 family 2 subfamily W member 1)
- HSPG2 (heparan sulfate proteoglycan 2)
- NOP14-AS1 (NOP14 antisense RNA 1)
- CAD (carbamoyl-phosphate synthetase 2, aspartate transcarbamylase, and dihydroorotase)
- APMAP (adipocyte plasma membrane associated protein)
- COX5A (cytochrome c oxidase subunit 5A)
- IFT74 (intraflagellar transport 74)
- NENF (neudesin neurotrophic factor)
- CDC42 (cell division cycle 42)
- KIRREL1 (kirre like nephrin family adhesion molecule 1)
- ACSF2 (acyl-CoA synthetase family member 2)
- ZP2 (zona pellucida glycoprotein 2)
- LHX1 (LIM homeobox 1)
- RPA1 (replication protein A1)
- PKLR (pyruvate kinase L/R)
- EMC8 (ER membrane protein complex subunit 8)
- ICOS (inducible T cell costimulator)
- CFAP68 (cilia and flagella associated protein 68)
- PIN4 (peptidylprolyl cis/trans isomerase, NIMA-interacting 4)
- PPP2R5B (protein phosphatase 2 regulatory subunit B'beta)
- ETS1 (ETS proto-oncogene 1, transcription factor)
- HMOX1 (heme oxygenase 1)
- ARHGAP28 (Rho GTPase activating protein 28)
- ATP1B1 (ATPase Na+/K+ transporting subunit beta 1)
- RFPL2 (ret finger protein like 2)
- RPL18 (ribosomal protein L18)
- HTR5A (5-hydroxytryptamine receptor 5A)
- REEP4 (receptor accessory protein 4)

Down-regulated or lower (53):
ADAMTS2, ADCY2, ADGRB1, AFF1, AKAP13, ALDH18A1, AOAH, AP2S1, APEH, ARID1A, ASGR2, ASMT, ATN1, ATP2A3, BAHD1, BBIP1, BCAT2, BLNK, BLOC1S1, BMP8B, BSPRY, CAPNS1, CASP6, CDH2, CEP72,
CFH, CLDN7, CPNE6, CRB1, CYP2A6, DDX19A, DPM2, ELK1, ERLIN2, FMO2, FNDC3A, FUBP1, FUT9, GAR1, GTF2E2, HEMK1, HESX1, HLA-DQB1, HOOK2, HSPH1, ITGB3, MELK, NR2F6, PDLIM4, PMPCA,
PNLIPRP2, PYGL, ST3GAL6

Gene set: CPC008 HCC515 6H-ncgc00180992-01-10.0
